# DEAF1 OE MOUSE GSE12367 CREEDSID GENE 1682

Organism: Mus musculus
Source: Enrichr library TF Perturbations Followed by Expression
Set type: genes differentially expressed after knockdown, knockout, mutation or overexpression of the named gene
Resource: http://www.ncbi.nlm.nih.gov/geo/

Up-regulated or higher (201):
Crym, Dpt, Tssk6, Hsd17b8, Rasgrp4, Bdkrb2, Alx4, Sohlh2, Shroom1, Tekt3, Abca2, C2, Pitx3, Pld6, Cpa5, Lmx1b, Tubb3, Vps51, Cd8b1, Tmem252, Trim40, Snx20, Zfpm2, Syn1, Adgrb2,
Bbs1, Orm2, Asgr1, Garnl3, Wnt16, Bcdin3d, Wnt2b, Sh2d4b, Prps1l1, Hsd17b2, Pde5a, Rfx8, Ppp1r1b, Cep78, Mei1, Doc2a, Gdpd2, Tnnt1, Tkfc, Clcn2, Blnk, Mansc1, Arglu1, Ambp, Slc5a5,
Kcnt2, Trim66, Tmem72, Cyp11b2, Ablim3, H2bw2, Cd300lf, Pim2, Rgs9bp, Magef1, Galr2, Spmip10, Ly6d, Nkx6-1, Csf2, Erich6, Ift140, Plcb2, Tet3, Gpr3, Trpv4, Ppm1h, Bcl3, Rac3, Pou2f2,
Gjb5, Ntf5, C4b, Eppin, Kdf1, Lhx8, Med18, Slc25a26, Pkp1, Med11, Tulp2, Aqp2, Col9a2, Lrrc27, Tcl1, Itgax, Fgf18, GVINP1, Trim45, Actl10, Septin14, Sirt6, Pik3r5, Lmo1, Pik3cb,
Nr5a1, Epor, Tmem42, Dapl1, Rfx3, Il9, Cd68, Prss50, Mn1, Hacl1, B3gnt2, Fam3b, Tnfsf11, Six2, Zcchc8, Hoxa13, Lrrc4b, Ier2, Tbx6, Tada1, Fam151a, Txnl4b, Ak7, Tesk2, Irx6,
Klf3, Pnldc1, Ltc4s, Hrct1, Prss45, Il13ra2, Gzmm, Arhgef19, Kng1, Rrad, Klrg2, Slamf9, Fos, F2rl1, Lratd1, Rabl3, Pabpn1l, Mospd1, Cxcl5, Xkr5, Nyx, Pnkp, Il1rn, Egr1, Dusp1,
Pmch, Kcnk12, Pla2g2c, Pkd1l2, Pyy, Prss35, Cxcl9, Actr3b, Ccn1, Hpn, Ccl19, Gdpd5, Samd11, Clec2l, Acsf3, Oxld1, Ucn, Esyt3, Oas2, Pcbd1, Lgals4, Morn5, Osbpl10, Arsg, Itgb2,
Cox6b2, Atp2c2, Fgd6, Deaf1, Rab44, Tinagl1, Sdcbp2, Rxrg, Tspan6, Prodh2, H3c10, Cldn14, F10, Foxp3, Echdc3, Pdzrn4, Klhdc8b, Aldh1b1, Inhbb, Vps45, Bcam, Cass4, Krt18, Slc29a2, Tslp,
Adgrb1

Down-regulated or lower (159):
Azgp1, Ackr1, Gbp3, Phkg1, Rabep2, Ywhaz, Stk32c, Satl1, Pnpla1, Prmt6, Xrn1, Epgn, Rsph10b, Lrrc3b, Nap1l3, Nrg4, Kbtbd7, Frrs1l, Rrp12, Mir17hg, Sh3yl1, Krt33a, MOXD2P, Elavl2, Mirlet7d,
Ccdc134, H4c2, Prdm16, Ppp1r1c, Ubxn8, Garem2, Nppc, Rpp40, Xpnpep2, Khk, Eomes, Dusp23, Pex10, Lpar4, Ccdc14, Ftmt, Rcn1, Klk9, Slc17a3, Slc18a2, Tatdn2, Syt11, Olfml1, Kbtbd8, Shisal2b,
Tm6sf2, Habp2, Sfxn4, Jazf1, Fli1, Krtap7-1, Hoxb9, Islr2, Ccr8, Icam2, Usp38, Oit3, Ereg, Ermap, Adam21, Cep72, Kpna4, Mpzl3, Fgf10, Cers2, Gbp6, Nrn1, Wnk3, Krtap13-1, Bend4,
Cmbl, Zdbf2, Ube2o, H2bc4, Vgf, Rnf169, Fam124b, Nbea, Slc2a13, Ctsw, Phyhip, Comtd1, Depdc1a, Cox7a1, Ccna1, Fam151b, Trpc3, Fahd1, Ccl22, Nhlrc1, Pkdrej, Clec1a, Ncf2, Kctd12, Rhbg,
Enpep, Pou4f2, Tmod4, Mettl25, Gabre, Rbm20, Tinag, Kbtbd13, Hoxb8, Zp3, Prrg4, Xcl1, Runx3, Snord47, Gbx2, Zbtb39, Rerg, Ankrd13b, Otp, Synrg, Vgll4, Krt26, Itln1, Cryba1, Dmxl2,
H3c2, Bnc1, Stk11ip, Pheta2, Rmnd5b, Rnf208, Sema3c, Acot2, Ago2, Bhlhe22, Smco4, Tubgcp6, Alx3, Col8a2, Ghsr, S1pr4, Igip, Fbp1, Wdr75, Fam131b, H3c4, Oas3, Igsf11, Lipt1, Clec4f,
Efs, Ehd3, Colgalt2, Tdrd1, Ppcs, Rasip1, Elfn2, Grm8, Tmem207

Study: GSE12367
